# Comparison Tmem184B Mutant Drg GSE154316 1

Organism: Mus musculus
Source: Enrichr library RNAseq Automatic GEO Signatures Mouse
Set type: genes differentially expressed between conditions of a GEO RNA-seq study

Up-regulated or higher (250):
Focad Tsc22d3 Gm21811 Clcn2 Dgkk Rnf26rt Igfbp7 Hlf Gm12901 Ogt Mical2 Rgs6 Gm10182 Gpr17 Phlda3 Apoo-ps Pcdh19 Abca8a Slc15a2 Dcn Ggcx Gli1 Prex2 Mt1 Id3
Cav1 Ermard Cdkn1c Sphk2 C2cd2 Pcsk6 Tjp1 Ogn Malt1 Nwd1 Slc6a1 Ikzf5 Lgr4 Dmd Tpst2 AC109138.1 Grtp1 Slc12a7 F13a1 Usp2 Hmga1b Mamdc2 Imp4 Sgk1 Ankrd35
Ndn Stra6 Nrarp Islr Gucy1a2 Gm14391 Chst1 Nr1d2 Glul Mfsd2a Art3 Acss2 Prss35 Slc2a13 She Qki Clstn3 BC002163 Dbp Zfp36l2 Gpm6b Arhgap19 Epha4 Bmp3 Atp5mk
Ubc Kcnk5 Rsrp1 Zbtb7c Tmem181b-ps Aldh2 Slc23a2 Vit Slc27a1 Gm12191 Rassf4 Gm13410 Acer2 Plxdc2 A2m Prrg3 Gadd45g Clk4 Ankrd28 Slitrk1 Pdk4 Cd163 Carns1 Tmem208 Cnot4
Ptprz1 Gulp1 Slc22a23 Rps2-ps6 Per2 Selenbp1 Coxfa4 Rdm1 Jam2 Ccdc107 Lgals1 Nherf1 Slc7a2 Ddit4 Stab1 Rps2-ps10 Ccnd3 Lrrc17 Atp10d Rnpc3 Tgfbr1 Stxbp6 Itgbl1 Gm6166 Mpzl2
Ints6l Esrra Ttyh1 Rgs11 Per3 Tsku Tcim Ndrg1 Ccnl2 Ucp2 Cdk17 AC152063.15 Scn4b Drp2 mt-Co1 Itpr3 Il16 Gm21769 Dclk2 Fads6 Vamp3 Usp54 Clec1a Mboat2 Tns2
Rhbdf1 Dock10 Tfrc Arhgef5 Mr1 Zfp783 Gm6136 Ptgfr Aifm3 Colec12 Pkdcc Bcas1 Fmo1 Selenop Zfp950 Rbm12b1 Mvd Echdc2 Tmem44 Gm29394 Suox Gm37601 Ncan Tor4a Ss18
Fbln2 Apod Bace2 Ppp2r3a Prodh Odc1 Amot Sla Abcg2 Ncmap Plcd3 Tm7sf2 Atp6v0c-ps2 Prkg2 Ncapd2 Gimap8 Bmp1 Fmo2 Bcan Rapgef3 Ptges Arhgef6 Stard9 Plp1 Catsperz
Thsd4 Plac9 Tef Lzts2 Hopx Acsl3 Agmo Tcf4 Ust Csad Net1 Tyrp1 Dnah8 Hsd17b7 Agrn Tgfbi Ptbp1 Per1 Abca8b Sult1a1 Tagap Ppp1r9a Kank4 Thbs4 Rbm4b
Arhgap42 Lrrk2 Tacc1 Gabra2 Rpl35a Cyp2j13 Mme Fkbp5 Sult5a1 Map3k20 Col24a1 Helz2 Myo6 Zfp276 Ndrg2 Myzap Lrp4 Snap23 Slc6a6 Vmn1r-ps128 Cpne9 Pxn Acsbg1 Wdr72 Cdh9

Down-regulated or lower (250):
Cd82, Moxd1, Hrh1, Nt5e, Dab2ip, Tshz3, Plcb3, Tlnrd1, Stac, Arhgap36, Ptprt, Gng2, Kcnt1, Ptprg, Ptprr, Bex3, Tmem45b, Slc45a3, Trnp1, Lig1, Ptbp3, Synpr, Dnase1l3, Igsf3, Tmem151b,
Tmem233, Fam167a, Deptor, Lclat1, Cd55, Trim25, Pakap, Serinc5, Stat3, Nlgn3, Rab27b, Mrgprx1, Vps4b, Ina, Tmem164, Jak1, Src, Azin2, Pik3ip1, Dgkg, Gpr35, Agtr1a, Kcng3, Fbxo9, Ptprm,
Fgf13, Tmem184b, Ugcg, Cntnap4, Phf24, Tnr, Flot2, Cdh1, Cacna1c, Prkar2a, Rgs4, Kcnip4, Sst, 2510009E07Rik, Dgkh, Syt5, A3galt2, Npy2r, Lpar3, Tshz2, Isl2, Htr4, Gnao1, Kif19b, Armh4,
Arl8a, Il6st, Nuak1, Snx9, Cds2, Plcl1, Klhl2, Arhgef19, Prkcd, Ptgdr, Cd44, Runx1, Plaur, Carhsp1, Stx2, Arhgap26, Adam19, Kcnab1, Celf6, Grk2, Anxa5, Ap1ar, Dgki, Rcan3, Trpc6,
Rgs7, Rtn4rl1, Gnaq, Dgkz, Ass1, Nppb, Rspo2, Slc67a1, Scn11a, Slc36a1, Slc4a11, Gpd1l, Ly86, A230052G05Rik, Bach2, Nol4l, Camk2a, Ankrd13b, Stmn1, Rab15, Pitpnc1, Aplp2, H4c17, Zfp827, Apba1,
Fxyd2, Wnt2b, Prkca, Gfra2, Golga7b, Arhgap28, Rab27a, Klhl5, Lgals9, Insm2, Cd47, Pde10a, Mmp25, Cd24a, Kcnj11, Abca5, Ptprk, Scg2, Osbpl3, Itpkb, Vamp2, B4galt5, Scn10a, Camk4, Eml1,
Asic2, Htr1a, Sox4, Hpcal1, Cacnb3, Dusp26, Rps2, Ppp1r2, Mal2, Phactr1, Ctxn3, Tspan5, Ptafr, Fam124a, Tmem79, Ssbp3, Kcnn1, Icmt, Dcx, Mapk4, Ano3, Pdzd4, Plxnc1, Gnal, Rgs3,
Hs6st2, Slc39a6, Lpar5, Avil, Ncdn, Serinc2, Entrep3, Htr1f, Syt7, Cadm1, Tmcc3, Bahd1, Syt4, Cpne3, Frmpd1, Slc37a1, Ids, Prkce, Lbh, Prdm8, Mical1, Mgat4b, Actr1b, Atp8a1, Prkcq,
Dapk1, Rcan1, Mrgprd, F2rl2, Fmnl1, Tubb2b, Prkar2b, Prex1, Il31ra, Zdhhc18, Plxnd1, Usp12, Scg3, Pde4c, Actn1, Adissp, P2rx3, Lasp1, Cblb, Dkk3, Samd14, Gpr139, Syt1, Trarg1, Chrna6,
Adk, Kcng2, Fabp5, Gna14, Grik1, Rgs8, Osmr, Myt1l, Ap2a2, Acap3, Syt9, Gfod1, Tmem158, Mras, Paqr5, Acp3, Rasgrp1, Bad, Patj, Cysltr2, Nptxr, Ldb2, Rhov, Trpc3, Ret

Study: GSE154316
